Organism: Homo sapiens
Source: DSigDB
Evidence: expression signature from Connectivity Map microarrays

Down in MCF7 cells (19):
- COQ7 (coenzyme Q7, hydroxylase)
- KBTBD4 (kelch repeat and BTB domain containing 4)
- WARS2 (tryptophanyl tRNA synthetase 2, mitochondrial)
- MIR943 (microRNA 943)
- PCIF1 (phosphorylated CTD interacting factor 1)
- MRPS18B (mitochondrial ribosomal protein S18B)
- UBXN8 (UBX domain protein 8)
- DHRS3 (dehydrogenase/reductase 3)
- RNF220 (ring finger protein 220)
- SARS2 (seryl-tRNA synthetase 2, mitochondrial)
- PKP4 (plakophilin 4)
- BNIP1 (BCL2 interacting protein 1)
- MPHOSPH9 (M-phase phosphoprotein 9)
- ELF3 (E74 like ETS transcription factor 3)
- ARHGAP19 (Rho GTPase activating protein 19)
- KAT5 (lysine acetyltransferase 5)
- TAF5 (TATA-box binding protein associated factor 5)
- NELFA (negative elongation factor complex member A)
- SFSWAP (splicing factor SWAP)

Up in MCF7 cells (19):
AKR1C1, AKR1C2, ATXN7, HMOX1, LOC100505915, OSGIN1, SCD5, SH3GL3, SLC7A11, TXNRD1, UGT1A1, UGT1A10, UGT1A3, UGT1A4, UGT1A5, UGT1A6, UGT1A7, UGT1A8, UGT1A9

Down in PC3 cells (4):
KAT5, WARS2, BNIP1, ARHGAP19

Up in PC3 cells (2):
TRIM16, HMOX1

Compound: C-75
